Organism: Homo sapiens
Source: Harmonizome dataset Tahoe Therapeutics Tahoe 100M Perturbation Atlas
Set type: drug perturbation
Association: gene-drug perturbation associations by differential expression of gene following drug perturbation
Measurement: gene expression by RNA-seq

Increased expression (100):
AKAP12, HSP90AB1, FTH1, EEF2, SOD2, COXFA4L3, RPL4, ANGPTL4, PCBP2, MT2A, BASP1, GPRC5A, HSPD1, DDIT4, RPL3, HNRNPA1, PARP14, SFTPA2, EDIL3, B2M, YBX1, KLF6, BHLHE40, LOX, RPS12,
PPP1R15A, HSP90AA1, HSPA8, IMMP2L, RPS3, SRRM2, AOPEP, MYADM, CSDE1, NFE2L1, TPI1, APP, ANXA1, PHF14, FLNB, KYNU, EZR, MYH9, AHNAK, ZFP36L1, CXCL5, TPM3, RACK1, CA12, FAM13A,
SOX9, DEPP1, JUN, RPL18, NFKBIA, EEA1, HNRNPU, PHF21A, GSTP1, CDH2, WWOX, DPYSL3, ENAH, ZMYND8, FOS, EEF1G, FBXO32, KIF5B, IFIT2, H1-0, KDELR1, IFI44L, SMARCA5, RAB8B, SLC7A5,
SLC6A6, SKAP2, NFATC2, PLIN2, SERPINE1, EIF4H, MXI1, TNIP1, RPS2, SYNJ2, RNF24, HMGB2, PTPRR, SAMD9, FOXP1, TOP2A, OS9, EIF2AK1, HLA-E, RPL23, DHRS3, EIF4G2, TGFBI, CXCL2, LOC112694756

Decreased expression (100):
- PDE4D (phosphodiesterase 4D)
- CDH13 (cadherin 13)
- SDK1 (sidekick cell adhesion molecule 1)
- CXCL8 (C-X-C motif chemokine ligand 8)
- ITPR1 (inositol 1,4,5-trisphosphate receptor type 1)
- EFNA5 (ephrin A5)
- RABGEF1 (RAB guanine nucleotide exchange factor 1)
- GAPDH (glyceraldehyde-3-phosphate dehydrogenase)
- P4HB (prolyl 4-hydroxylase subunit beta)
- HMGA2 (high mobility group AT-hook 2)
- AGAP1 (ArfGAP with GTPase domain, ankyrin repeat and PH domain 1)
- MAP4K4 (mitogen-activated protein kinase kinase kinase kinase 4)
- FNDC3B (fibronectin type III domain containing 3B)
- USP34 (ubiquitin specific peptidase 34)
- SRGAP1 (SLIT-ROBO Rho GTPase activating protein 1)
- RBMS3 (RNA binding motif single stranded interacting protein 3)
- RPL35A (ribosomal protein L35a)
- RAB1A (RAB1A, member RAS oncogene family)
- APBB2 (amyloid beta precursor protein binding family B member 2)
- HSP90B1 (heat shock protein 90 beta family member 1)
- GOLGA4 (golgin A4)
- GLCCI1 (glucocorticoid induced 1)
- TMSB10 (thymosin beta 10)
- GFPT1 (glutamine--fructose-6-phosphate transaminase 1)
- MSRB3 (methionine sulfoxide reductase B3)
- NRG1 (neuregulin 1)
- MTSS1 (MTSS I-BAR domain containing 1)
- FAM20C (FAM20C golgi associated secretory pathway kinase)
- SEC31A (SEC31 homolog A, COPII component)
- TPT1 (tumor protein, translationally-controlled 1)
- CAMK1D (calcium/calmodulin dependent protein kinase ID)
- TAS2R14 (taste 2 receptor member 14)
- RAP1B (RAP1B, member of RAS oncogene family)
- KCNMA1 (potassium calcium-activated channel subfamily M alpha 1)
- HM13 (histocompatibility minor 13)
- SEMA3A (semaphorin 3A)
- HSPA5 (heat shock protein family A (Hsp70) member 5)
- ATXN1 (ataxin 1)
- EXT1 (exostosin glycosyltransferase 1)
- UBE2E2 (ubiquitin conjugating enzyme E2 E2)
- PSD3 (pleckstrin and Sec7 domain containing 3)
- PTPN12 (protein tyrosine phosphatase non-receptor type 12)
- ZFAND3 (zinc finger AN1-type containing 3)
- GRB10 (growth factor receptor bound protein 10)
- NFAT5 (nuclear factor of activated T cells 5)
- FN1 (fibronectin 1)
- NUMB (NUMB endocytic adaptor protein)
- AADAC (arylacetamide deacetylase)
- RICTOR (RPTOR independent companion of MTOR complex 2)
- RPS25 (ribosomal protein S25)
- HERC4 (HECT and RLD domain containing E3 ubiquitin protein ligase 4)
- PARD3 (par-3 family cell polarity regulator)
- RBM39 (RNA binding motif protein 39)
- ASCC3 (activating signal cointegrator 1 complex subunit 3)
- INTS6 (integrator complex subunit 6)
- NRP1 (neuropilin 1)
- JMJD1C (jumonji domain containing 1C)
- CD44 (CD44 molecule (IN blood group))
- TTC3 (tetratricopeptide repeat domain 3)
- CDK14 (cyclin dependent kinase 14)
- VMP1 (vacuole membrane protein 1)
- ATG7 (autophagy related 7)
- ZSWIM6 (zinc finger SWIM-type containing 6)
- RPL31 (ribosomal protein L31)
- GNB1 (G protein subunit beta 1)
- ITCH (itchy E3 ubiquitin protein ligase)
- PITPNC1 (phosphatidylinositol transfer protein cytoplasmic 1)
- CD55 (CD55 molecule (Cromer blood group))
- DLG1 (discs large MAGUK scaffold protein 1)
- ASH1L (ASH1 like histone lysine methyltransferase)
- GREB1L (GREB1 like retinoic acid receptor coactivator)
- NPAS2 (neuronal PAS domain protein 2)
- DPYD (dihydropyrimidine dehydrogenase)
- RPS29 (ribosomal protein S29)
- TRIO (trio Rho guanine nucleotide exchange factor)
- TANC2 (tetratricopeptide repeat, ankyrin repeat and coiled-coil containing 2)
- NLK (nemo like kinase)
- HIVEP2 (HIVEP zinc finger 2)
- CLMP (CXADR like cell adhesion molecule)
- AKAP13 (A-kinase anchoring protein 13)
- RPS24 (ribosomal protein S24)
- MON2 (MON2 regulator of endosome-to-Golgi trafficking)
- TFPI2 (tissue factor pathway inhibitor 2)
- TIMP1 (TIMP metallopeptidase inhibitor 1)
- COPB1 (coat protein complex I subunit beta 1)
- NHS (NHS actin remodeling regulator)
- CACNA2D3 (calcium voltage-gated channel auxiliary subunit alpha2delta 3)
- DNER (delta/notch like EGF repeat containing)
- ANKRD17 (ankyrin repeat domain 17)
- CALU (calumenin)
- NAV2 (neuron navigator 2)
- DOCK5 (dedicator of cytokinesis 5)
- RPS13 (ribosomal protein S13)
- TFPI (tissue factor pathway inhibitor)
- ANKRD11 (ankyrin repeat domain 11)
- DENND4A (DENN domain containing 4A)
- OXR1 (oxidation resistance 1)
- LRBA (LPS responsive beige-like anchor protein)
- ENO2 (enolase 2)
- NDRG1 (N-myc downstream regulated 1)

Gene list: Afatinib_NCI-H1792
Afatinib perturbation in NCI-H1792 cell line (Tahoe Therapeutics)
